Organism: Homo sapiens
Source: Enrichr library LINCS L1000 Chem Pert
Set type: genes differentially expressed after treatment with a drug or compound
Resource: https://clue.io/

Up-regulated or higher (38):
- ADRB2 (adrenoceptor beta 2)
- ALDOB (aldolase, fructose-bisphosphate B)
- AMZ2 (archaelysin family metallopeptidase 2)
- ANKRD12 (ankyrin repeat domain 12)
- APBB2 (amyloid beta precursor protein binding family B member 2)
- B3GALT1 (beta-1,3-galactosyltransferase 1)
- BCR (BCR activator of RhoGEF and GTPase)
- BSPRY (B-box and SPRY domain containing)
- CACFD1 (calcium channel flower domain containing 1)
- CANT1 (calcium activated nucleotidase 1)
- CASKIN2 (CASK interacting protein 2)
- CD81 (CD81 molecule)
- CDHR1 (cadherin related family member 1)
- CEP97 (centrosomal protein 97)
- CLN3 (CLN3 lysosomal/endosomal transmembrane protein, battenin)
- CPNE6 (copine 6)
- DTL (denticleless E3 ubiquitin protein ligase adapter)
- EP300 (EP300 lysine acetyltransferase)
- ERGIC3 (ERGIC and golgi 3)
- ERLIN1 (ER lipid raft associated 1)
- FAM149B1 (family with sequence similarity 149 member B1)
- HDC (histidine decarboxylase)
- HSPH1 (heat shock protein family H (Hsp110) member 1)
- ICAM3 (intercellular adhesion molecule 3)
- IGHM (immunoglobulin heavy constant mu)
- LOXL1 (lysyl oxidase like 1)
- LYRM1 (LYR motif containing 1)
- MBNL2 (muscleblind like splicing regulator 2)
- METTL4 (methyltransferase 4, N6-adenosine)
- PHGDH (phosphoglycerate dehydrogenase)
- PMM2 (phosphomannomutase 2)
- POLD4 (DNA polymerase delta 4, accessory subunit)
- PROS1 (protein S)
- PTK2B (protein tyrosine kinase 2 beta)
- SMC1A (structural maintenance of chromosomes 1A)
- SQOR (sulfide quinone oxidoreductase)
- SYNGR3 (synaptogyrin 3)
- TMEM258 (transmembrane protein 258)

Down-regulated or lower (30):
AURKA, BBS7, CASP1, COPS7B, COPS8, COPZ2, DTNA, HAVCR1, HUNK, HUS1, IDH3A, IL22RA1, KCNQ2, MSX1, NR2E3, NR4A3, P2RY14, P2RY2, PKLR, RABEPK, RBCK1, REEP4, SYNRG, TM4SF1, ZKSCAN5,
ZNF783, ZNF79, ZNHIT2, ZNHIT3, ZNHIT6

Set: CPC017 HT29 6H-mdm2 inhibitor-10.0
